Omeprazole (sodium)_HS-578T
Homo sapiens, Harmonizome dataset Tahoe Therapeutics Tahoe 100M Perturbation Atlas

Omeprazole (sodium) perturbation in HS-578T cell line (Tahoe Therapeutics)

Set type: drug perturbation
Association: gene-drug perturbation associations by differential expression of gene following drug perturbation
Measurement: gene expression by RNA-seq

Increased expression (100):
- FN1 (fibronectin 1)
- COL6A3 (collagen type VI alpha 3 chain)
- ATP13A3 (ATPase 13A3)
- MYH9 (myosin heavy chain 9)
- TRIO (trio Rho guanine nucleotide exchange factor)
- EEF2 (eukaryotic translation elongation factor 2)
- ANKRD11 (ankyrin repeat domain 11)
- NPM1 (nucleophosmin 1)
- COL5A1 (collagen type V alpha 1 chain)
- SPTBN1 (spectrin beta, non-erythrocytic 1)
- CALD1 (caldesmon 1)
- BHLHE40 (basic helix-loop-helix family member e40)
- CXCL3 (C-X-C motif chemokine ligand 3)
- TFG (trafficking from ER to golgi regulator)
- ELL2 (elongation factor for RNA polymerase II 2)
- DST (dystonin)
- CDH13 (cadherin 13)
- LOX (lysyl oxidase)
- PPP1R15A (protein phosphatase 1 regulatory subunit 15A)
- SPOCK1 (SPARC (osteonectin), cwcv and kazal like domains proteoglycan 1)
- SLC5A3 (solute carrier family 5 member 3)
- HNRNPU (heterogeneous nuclear ribonucleoprotein U)
- FMNL2 (formin like 2)
- CAVIN1 (caveolae associated protein 1)
- PDLIM5 (PDZ and LIM domain 5)
- BZW1 (basic leucine zipper and W2 domains 1)
- GOLGA4 (golgin A4)
- DYRK1A (dual specificity tyrosine phosphorylation regulated kinase 1A)
- ZFAND3 (zinc finger AN1-type containing 3)
- RLF (RLF zinc finger)
- BNIP3L (BCL2 interacting protein 3 like)
- CALR (calreticulin)
- RABGEF1 (RAB guanine nucleotide exchange factor 1)
- TNKS (tankyrase)
- COL4A1 (collagen type IV alpha 1 chain)
- PTK2 (protein tyrosine kinase 2)
- SDC2 (syndecan 2)
- UBR4 (ubiquitin protein ligase E3 component n-recognin 4)
- MATR3 (matrin 3)
- ACTG1 (actin gamma 1)
- FOXJ3 (forkhead box J3)
- HSPA8 (heat shock protein family A (Hsp70) member 8)
- PJA2 (praja ring finger ubiquitin ligase 2)
- EIF3H (eukaryotic translation initiation factor 3 subunit H)
- SPAG9 (sperm associated antigen 9)
- MRTFA (myocardin related transcription factor A)
- DOCK5 (dedicator of cytokinesis 5)
- HIVEP2 (HIVEP zinc finger 2)
- RASA2 (RAS p21 protein activator 2)
- MACF1 (microtubule actin crosslinking factor 1)
- CHD1 (chromodomain helicase DNA binding protein 1)
- EXT1 (exostosin glycosyltransferase 1)
- TRA2A (transformer 2 alpha homolog)
- QKI (QKI, KH domain containing RNA binding)
- NAMPT (nicotinamide phosphoribosyltransferase)
- JAK1 (Janus kinase 1)
- EEF1A1 (eukaryotic translation elongation factor 1 alpha 1)
- MICAL2 (microtubule associated monooxygenase, calponin and LIM domain containing 2)
- NUMB (NUMB endocytic adaptor protein)
- CLINT1 (clathrin interactor 1)
- ICAM1 (intercellular adhesion molecule 1)
- DENND5A (DENN domain containing 5A)
- CTNND1 (catenin delta 1)
- ZNF292 (zinc finger protein 292)
- DCAF13 (DDB1 and CUL4 associated factor 13)
- ARIH1 (ariadne RBR E3 ubiquitin protein ligase 1)
- RYK (receptor like tyrosine kinase)
- VEGFA (vascular endothelial growth factor A)
- PDE10A (phosphodiesterase 10A)
- YWHAE (tyrosine 3-monooxygenase/tryptophan 5-monooxygenase activation protein epsilon)
- RBM39 (RNA binding motif protein 39)
- COL6A2 (collagen type VI alpha 2 chain)
- PALM2AKAP2 (PALM2 and AKAP2 fusion)
- HYCC1 (hyccin PI4KA lipid kinase complex subunit 1)
- RERE (arginine-glutamic acid dipeptide repeats)
- DIP2C (DIP2 acetate--CoA ligase C (putative))
- ITPR3 (inositol 1,4,5-trisphosphate receptor type 3)
- KDM3A (lysine demethylase 3A)
- RPS2 (ribosomal protein S2)
- TMEM39A (transmembrane protein 39A)
- GNAI3 (G protein subunit alpha i3)
- SAFB2 (scaffold attachment factor B2)
- ERRFI1 (ERBB receptor feedback inhibitor 1)
- GBE1 (1,4-alpha-glucan branching enzyme 1)
- YWHAQ (tyrosine 3-monooxygenase/tryptophan 5-monooxygenase activation protein theta)
- FAM107B (family with sequence similarity 107 member B)
- MKLN1 (muskelin 1)
- WDR43 (WD repeat domain 43)
- IQGAP1 (IQ motif containing GTPase activating protein 1)
- TFRC (transferrin receptor)
- MARCHF6 (membrane associated ring-CH-type finger 6)
- YTHDF3 (YTH N6-methyladenosine RNA binding protein F3)
- RPL3 (ribosomal protein L3)
- GLIS3 (GLIS family zinc finger 3)
- BTAF1 (B-TFIID TATA-box binding protein associated factor 1)
- ANKRD28 (ankyrin repeat domain 28)
- ANKRD17 (ankyrin repeat domain 17)
- HSPA5 (heat shock protein family A (Hsp70) member 5)
- ZMIZ1 (zinc finger MIZ-type containing 1)
- KIF5B (kinesin family member 5B)

Decreased expression (100):
- VIM (vimentin)
- GAPDH (glyceraldehyde-3-phosphate dehydrogenase)
- MT2A (metallothionein 2A)
- SPARC (secreted protein acidic and cysteine rich)
- NDRG1 (N-myc downstream regulated 1)
- IGFBP3 (insulin like growth factor binding protein 3)
- TIMP3 (TIMP metallopeptidase inhibitor 3)
- TMSB10 (thymosin beta 10)
- PABPC1 (poly(A) binding protein cytoplasmic 1)
- CD44 (CD44 molecule (IN blood group))
- SERPINE1 (serpin family E member 1)
- MARCKS (myristoylated alanine rich protein kinase C substrate)
- B2M (beta-2-microglobulin)
- HSP90B1 (heat shock protein 90 beta family member 1)
- IFI6 (interferon alpha inducible protein 6)
- LGALS1 (galectin 1)
- FTL (ferritin light chain)
- ENO1 (enolase 1)
- COL1A2 (collagen type I alpha 2 chain)
- MAP1B (microtubule associated protein 1B)
- ZBTB20 (zinc finger and BTB domain containing 20)
- HLA-B (major histocompatibility complex, class I, B)
- RPL35A (ribosomal protein L35a)
- LDHA (lactate dehydrogenase A)
- CXCL8 (C-X-C motif chemokine ligand 8)
- S100A10 (S100 calcium binding protein A10)
- HLA-A (major histocompatibility complex, class I, A)
- PARP14 (poly(ADP-ribose) polymerase family member 14)
- CYB5R3 (cytochrome b5 reductase 3)
- HSP90AA1 (heat shock protein 90 alpha family class A member 1)
- STAT1 (signal transducer and activator of transcription 1)
- MT1X (metallothionein 1X)
- EIF2AK2 (eukaryotic translation initiation factor 2 alpha kinase 2)
- IFITM3 (interferon induced transmembrane protein 3)
- CALM1 (calmodulin 1)
- PFN1 (profilin 1)
- HMGA1 (high mobility group AT-hook 1)
- ALCAM (activated leukocyte cell adhesion molecule)
- SH3BGRL3 (SH3 domain binding glutamate rich protein like 3)
- IER3 (immediate early response 3)
- AXL (AXL receptor tyrosine kinase)
- VDAC1 (voltage dependent anion channel 1)
- TPM4 (tropomyosin 4)
- RBMS3 (RNA binding motif single stranded interacting protein 3)
- DLG1 (discs large MAGUK scaffold protein 1)
- COL1A1 (collagen type I alpha 1 chain)
- TAPBP (TAP binding protein)
- IL6ST (interleukin 6 cytokine family signal transducer)
- RPL19 (ribosomal protein L19)
- ATL1 (atlastin GTPase 1)
- PKM (pyruvate kinase M1/2)
- UQCRB (ubiquinol-cytochrome c reductase binding protein)
- RPS19 (ribosomal protein S19)
- S100A6 (S100 calcium binding protein A6)
- PERP (p53 apoptosis effector related to PMP22)
- EDIL3 (EGF like and discoidin domains 3)
- IFIT3 (interferon induced protein with tetratricopeptide repeats 3)
- ZC3HAV1 (zinc finger CCCH-type containing, antiviral 1)
- RPL8 (ribosomal protein L8)
- PDIA3 (protein disulfide isomerase family A member 3)
- IL6 (interleukin 6)
- NUCKS1 (nuclear casein kinase and cyclin dependent kinase substrate 1)
- HSP90AB1 (heat shock protein 90 alpha family class B member 1)
- YBX1 (Y-box binding protein 1)
- SAMD9 (sterile alpha motif domain containing 9)
- PTMA (prothymosin alpha)
- RPS8 (ribosomal protein S8)
- BBX (BBX high mobility group box domain containing)
- MX2 (MX dynamin like GTPase 2)
- NRP1 (neuropilin 1)
- LY6E (lymphocyte antigen 6 family member E)
- TGFBI (transforming growth factor beta induced)
- LOC112694756 (uncharaterized LOC112694756)
- PSMA7 (proteasome 20S subunit alpha 7)
- ARRDC3 (arrestin domain containing 3)
- LRRFIP1 (LRR binding FLII interacting protein 1)
- TIMP1 (TIMP metallopeptidase inhibitor 1)
- ISG15 (ISG15 ubiquitin like modifier)
- P4HB (prolyl 4-hydroxylase subunit beta)
- TPI1 (triosephosphate isomerase 1)
- FOSL1 (FOS like 1, AP-1 transcription factor subunit)
- UBC (ubiquitin C)
- RPS11 (ribosomal protein S11)
- INHBA (inhibin subunit beta A)
- ZFP36L1 (ZFP36 like 1 zinc finger CCCH-type)
- RPS14 (ribosomal protein S14)
- RTN4 (reticulon 4)
- P4HA1 (prolyl 4-hydroxylase subunit alpha 1)
- RNF19A (ring finger protein 19A, RBR E3 ubiquitin protein ligase)
- RPLP0 (ribosomal protein lateral stalk subunit P0)
- CST3 (cystatin C)
- TPT1 (tumor protein, translationally-controlled 1)
- RPL28 (ribosomal protein L28)
- NUCB2 (nucleobindin 2)
- KLF6 (KLF transcription factor 6)
- IFIH1 (interferon induced with helicase C domain 1)
- CTSB (cathepsin B)
- MAP1LC3B (microtubule associated protein 1 light chain 3 beta)
- TFPI (tissue factor pathway inhibitor)
- RPS12 (ribosomal protein S12)
